# CAPZB

Organism: Homo sapiens
Source: Harmonizome dataset CM4AI KOLF21J CRISPRi Gene Perturbation Atlas
Set type: gene perturbation
Association: gene-gene perturbation associations by differential expression of gene A following perturbation of gene B
Measurement: gene expression by RNA-seq

capping protein (actin filament) muscle Z-line, beta. This gene encodes the beta subunit of the barbed-end actin binding protein, which belongs to the F-actin capping protein family. The capping protein is a heterodimeric actin capping protein that blocks actin filament assembly and disassembly at the fast growing (barbed) filament ends and functions in regulating actin filament dynamics as well as in stabilizing actin filament lengths in muscle and nonmuscle cells. A pseudogene of this gene is located on the long arm of chromosome 2. Multiple alternatively spliced transcript variants encoding different isoforms have been found.[provided by RefSeq, Aug 2013] (NCBI Entrez Gene Database, 832)

Increased expression (301):
PRELP SP140 ACTB C22orf42 KCNMB1 RGL4 FMR1NB C1D SAMD1 ARL14EPL PCDHB4 CLDN5 SMKR1 MAMDC4 ECEL1 NTRK2 LOC124905976 TMEM171 ACTG1 IFIT2 CFAP99 HNRNPA1L2 WFDC13 RAB27B CCDC177
CLCF1 CRYGA MYL9 TMC2 BTBD18 CNR1 ACTC1 ACTN4 MYL7 EFCAB9 MYL6 CA7 MTTP RPEL1 BTC B3GNT9 GPAT2 SLC22A13 PTH2 TRIM17 CPLX3 MBLAC1 TM4SF1 CYP2F1 UGT1A8
MUC6 PDZD9 SKOR2 FGL2 SLC16A8 NEU4 MS4A18 TNS4 CD69 SLC44A4 CRH DENND2B CCDC38 LRRIQ4 FOXJ1 PNOC SPINK13 GMFG PLAG1 MMP28 MMP20 DLX4 NFAM1 ARHGEF15 PTGFR
ARSI CRYGS SFTPB BSX B3GALT2 SETSIP CYP2E1 CES3 ELOVL3 POM121L2 FRG2C C9orf43 IFIT1B SLC25A5 PROC RAB36 RASD1 F5 DPCD GATA6 PARVG MGAT4D GPX2 COXFA4L2 CATSPERT
SCPPPQ1 SPMAP2L ADAMTSL4-AS2 CPHXL H2BW1 FBXW10B RTL5 CLXN TBXT DEPP1 MCHR1 KL ALOX5 OAS2 ACTL8 CPED1 MICAL2 NTRK1 SIX3 FOLR1 CD6 NAPSA TXLNB CARD16 ZNF492
OR1I1 OASL TNFRSF19 ANKRA2 SLC22A1 PRDM6 LRRN4CL GDF7 LRRC3C GTSF1 CNTFR GJD2 FAM186B NHLRC1 CBLN3 AMBP MAGEB10 GAL3ST3 KLF3 TMEM61 WFDC6 HPX F2RL2 TREH CDH10
CBX8 FAM209A PCDHGA3 TCP10L FOXE3 WNT7B CYSLTR1 DPRX ITGBL1 CTF1 SEMG1 SLA2 GAB3 IGFBP7 SYPL2 TTLL10 OPRK1 C6orf163 KLHL1 BTNL2 LZTR1 SERPINA5 ANKS4B PLAC8 IBSP
NKIRAS2 CLEC1A RBBP8NL C1orf105 AZIN1 PCDH20 ADAM18 EOMES TTC22 ZNF831 SLC36A2 PYGO1 SYNGR4 P2RX3 KLK6 KLK5 ITGB3 FOXS1 CRTAM ARL13A RBM20 TPPP2 ZNF750 SPHKAP DEFA5
CDH17 OR52N4 C17orf107 ANXA3 ANPEP VAC14 NLRP7 ZNF534 IRX1 PSD4 HIGD1C TMEM184A PODN NAT16 TRMT10B ANGPTL7 MMP12 HTR4 SLC28A1 ANKRD2 LANCL3 TNMD TRPM4 ASAH2 PRSS22
PCDHGA11 ABCA10 FGF6 CARD6 SGCA BLOC1S3 ANKRD45 TMIGD2 GAD1 IL18R1 PLA2G4D NUTM2G NUTM2B MMP3 FGF9 CCDC83 MMP7 AMER3 SLITRK1 WDR41 GNG12 SH3D19 GATM STAT1 DGCR6
SLC4A5 EMILIN3 TPM2 ACYP2 HELB SERTAD2 EEF1A1 NOS3 LZTS1 TRIP10 SSR1 MYPOP VSTM2B HIGD2A RRAGA TPM4 SAXO6 ACTG2 EME1 OLFML2A HSD11B1L CAP1 FAM120A IFT43 RAPGEF1
NVL ARL2 SLC60A2 GPC3 GPR137 ARF4 SKP1 NR1H2 CLHC1 TDRKH APH1B DSCAML1 TPM1 DCTN2 CHMP5 RGPD2 PSMF1 PMS2 IKBKB SLC39A3 TRABD2B C12orf57 THUMPD1 USP39 PDCD11
CRY1

Decreased expression (122):
- APBB3 (amyloid beta precursor protein binding family B member 3)
- EFHB (EF-hand domain family member B)
- JAKMIP1 (janus kinase and microtubule interacting protein 1)
- ESR2 (estrogen receptor 2)
- SHISA4 (shisa family member 4)
- SCART1 (scavenger receptor family member expressed on T cells 1)
- MPZ (myelin protein zero)
- PPP1R37 (protein phosphatase 1 regulatory subunit 37)
- RUMY2 (RUMY family member 2)
- BACH2 (BACH transcriptional regulator 2)
- NME5 (NME/NM23 family member 5)
- CRPPA (CDP-L-ribitol pyrophosphorylase A)
- ARPC1B (actin related protein 2/3 complex subunit 1B)
- JUNB (JunB proto-oncogene, AP-1 transcription factor subunit)
- MAST3 (microtubule associated serine/threonine kinase 3)
- ADAMTS5 (ADAM metallopeptidase with thrombospondin type 1 motif 5)
- ATP8B4 (ATPase phospholipid transporting 8B4 (putative))
- TTC6 (tetratricopeptide repeat domain 6)
- KRTAP13-4 (keratin associated protein 13-4)
- PLK3 (polo like kinase 3)
- METTL17 (methyltransferase like 17)
- ZNF385D (zinc finger protein 385D)
- RASSF3 (Ras association domain family member 3)
- ZC4H2 (zinc finger C4H2-type containing)
- ACRBP (acrosin binding protein)
- ZNF746 (zinc finger protein 746)
- IL4I1 (interleukin 4 induced 1)
- ATP5MGL (ATP synthase membrane subunit g like)
- PALS2 (protein associated with LIN7 2, MAGUK p55 family member)
- TENT4A (terminal nucleotidyltransferase 4A)
- ANTKMT (adenine nucleotide translocase lysine methyltransferase)
- ADPRHL1 (ADP-ribosylhydrolase like 1)
- COMMD9 (COMM domain containing 9)
- NGEF (neuronal guanine nucleotide exchange factor)
- INSIG2 (insulin induced gene 2)
- POU2F3 (POU class 2 homeobox 3)
- TMEM114 (transmembrane protein 114)
- PRR19 (proline rich 19)
- TNFRSF18 (TNF receptor superfamily member 18)
- LOC107986837 (uncharacterized LOC107986837)
- CLDN1 (claudin 1)
- THUMPD2 (THUMP domain 2 tRNA and snRNA guanosine methyltransferase)
- GLYCTK (glycerate kinase)
- AKAP3 (A-kinase anchoring protein 3)
- C20orf204 (chromosome 20 open reading frame 204)
- NAP1L4 (nucleosome assembly protein 1 like 4)
- PEAK1 (pseudopodium enriched atypical kinase 1)
- DOCK5 (dedicator of cytokinesis 5)
- C4orf51 (chromosome 4 open reading frame 51)
- ZFP69B (ZFP69 zinc finger protein B)
- CD200R1 (CD200 receptor 1)
- ARL9 (ARF like GTPase 9)
- ILDR2 (immunoglobulin like domain containing receptor 2)
- NBPF3 (NBPF member 3)
- ALPK1 (alpha kinase 1)
- NEGR1 (neuronal growth regulator 1)
- OAZ3 (ornithine decarboxylase antizyme 3)
- ESYT3 (extended synaptotagmin 3)
- ACKR2 (atypical chemokine receptor 2)
- NUTM1 (NUT midline carcinoma family member 1)
- DNAJB7 (DnaJ heat shock protein family (Hsp40) member B7)
- SYP (synaptophysin)
- PC (pyruvate carboxylase)
- CAPZB (capping actin protein of muscle Z-line subunit beta)
- TLCD1 (TLC domain containing 1)
- MORN5 (MORN repeat containing 5)
- TNN (tenascin N)
- DDX4 (DEAD-box helicase 4)
- NRBP2 (nuclear receptor binding protein 2)
- HSD17B3 (hydroxysteroid 17-beta dehydrogenase 3)
- MED28 (mediator complex subunit 28)
- STRBP (spermatid perinuclear RNA binding protein)
- CASP2 (caspase 2)
- LGALS3 (galectin 3)
- CHD1L (chromodomain helicase DNA binding protein 1 like)
- PRKDC (protein kinase, DNA-activated, catalytic subunit)
- APOBEC3B (apolipoprotein B mRNA editing enzyme catalytic subunit 3B)
- ZNF57 (zinc finger protein 57)
- PHLDB2 (pleckstrin homology like domain family B member 2)
- MAP1LC3B (microtubule associated protein 1 light chain 3 beta)
- SLC25A1 (solute carrier family 25 member 1)
- NDUFB10 (NADH:ubiquinone oxidoreductase subunit B10)
- SOX8 (SRY-box transcription factor 8)
- MORC4 (MORC family CW-type zinc finger 4)
- SNX27 (sorting nexin 27)
- DNASE1L1 (deoxyribonuclease 1 like 1)
- ABCC4 (ATP binding cassette subfamily C member 4 (PEL blood group))
- IER2 (immediate early response 2)
- IQSEC2 (IQ motif and Sec7 domain ArfGEF 2)
- GATC (glutamyl-tRNA amidotransferase subunit C)
- NTAN1 (N-terminal asparagine amidase)
- SLC35D4 (solute carrier family 35 member D4)
- ANGPTL2 (angiopoietin like 2)
- YES1 (YES proto-oncogene 1, Src family tyrosine kinase)
- PTPRS (protein tyrosine phosphatase receptor type S)
- BTN2A1 (butyrophilin subfamily 2 member A1)
- ITGA4 (integrin subunit alpha 4)
- CSTF2T (cleavage stimulation factor subunit 2 tau variant)
- PNPLA5 (patatin like domain 5, triacylglycerol lipase)
- SLC25A20 (solute carrier family 25 member 20)
- AK9 (adenylate kinase 9)
- THRA (thyroid hormone receptor alpha)
- DYNLT5 (dynein light chain Tctex-type family member 5)
- FMR1 (fragile X messenger ribonucleoprotein 1)
- METTL21A (methyltransferase 21A, HSPA lysine)
- SRSF3 (serine and arginine rich splicing factor 3)
- IL23A (interleukin 23 subunit alpha)
- A4GALT (alpha 1,4-galactosyltransferase (P1PK blood group))
- CREG2 (cellular repressor of E1A stimulated genes 2)
- SPATA12 (spermatogenesis associated 12)
- CD247 (CD247 molecule)
- ARHGAP30 (Rho GTPase activating protein 30)
- EIF3J (eukaryotic translation initiation factor 3 subunit J)
- KCNJ12 (potassium inwardly rectifying channel subfamily J member 12)
- GSE1 (Gse1 coiled-coil protein)
- MRPS16 (mitochondrial ribosomal protein S16)
- RNPS1 (RNA binding protein with serine rich domain 1)
- GASK1A (golgi associated kinase 1A)
- IFI30 (IFI30 lysosomal thiol reductase)
- NHSL2 (NHS like 2)
- FBXL2 (F-box and leucine rich repeat protein 2)
- TTC39C (tetratricopeptide repeat domain 39C)
